Organism: Homo sapiens
Source: Enrichr library L1000 Kinase and GPCR Perturbations
Set type: genes differentially expressed after knockdown, knockout, mutation or overexpression of the named gene
Resource: https://clue.io/

Up-regulated or higher (300):
AVPR2, CIB2, CDH9, BAZ1B, VENTXP1, DNAH7, AKR1C2, FAM182B, RPL27A, GJA5, STK11, LOC57399, PDE4B, ATG12, HES2, EED, MMP15, PREX2, GRIN2A, C3orf36, USH2A, FKBPL, WNT1, GOT1, ZFPL1,
ADRB1, MAGIX, FH, MSH6, PHEX, OSBP, MST1L, SIX2, MIR9-1HG, SHANK2, TREH, CALD1, SYT12, KEL, MTMR10, PTK2B, RFX3, CYRIB, FBL, ZNF562, PPP4R2, NPC1, TTF1, TEK, IRF5,
RFX2, GFI1B, TUBBP5, ELOVL5, SATB2, CNGB1, TBCC, GNA11, SFTPB, DLGAP2, CRYGD, ALDH7A1, IQCK, YTHDC2, HOXB2, RIMS2, ADISSP, CWF19L1, SIAH1, KIF17, PRMT1, CYP4A11, MORC1, SPINT3, SYCE1L,
NUP214, VPS53, TMEM177, CA5A, CPSF1, HIGD1B, WNT4, C1orf115, GADD45B, CCDC15, RNF122, EMCN, GCNT4, TLX2, RPL19, ANP32CP, IQSEC2, RAB30, GRIN1, TP53I11, ABCA4, UBL3, MYCNOS, XBP1, TMC5,
KIAA0509, DMD, NOTCH3, TIAM2, AKR1C1, MRPL41, STARD7, SEZ6L, TUB, HCCS, GIP, IFT122, IGHG1, ACTL7B, DNMT3L, IL3, GALR3, MILR1, PKD1L1-AS1, ZSCAN5A, ZNRF4, GABRG2, SPP2, MFAP2, CHRND,
PSMD12, ZNF571, GIPC2, PTEN, DDB1, QKI, ZFAND6, UNG, RALGDS, SPIN2A, TOP6BL, RBFA, S1PR1, IL3RA, LOC647070, LTB4R, IMMT, MC2R, UBE4B, GNAI1, POM121L9P, ZNF695, HERC5, DTNB, HOXD9,
GLRA2, OR6A2, KCNV2, SNX13, TUBAL3, RTF1, ZNF614, DNAJC28, TUBA1A, CRAT, PRDM14, DDR1-DT, UBOX5, HUWE1, ADORA1, ZNF16, OVOL2, ZBTB33, TASL, CNOT4, CPN2, ARHGEF15, SLC1A3, FUT7, LINC00588,
KCNK15, PAMR1, RREB1, ESRP1, CTSG, CHD1L, ZCCHC14, SLC4A5, LMTK2, SUV39H2, GDF15, LZTS1, ZNF606, BBS10, GUCY2D, CCDC30, CCNP, MVK, ADAM3A, PSTPIP1, ASMTL-AS1, DND1, INTS7, APOC4, CHGB,
TBC1D1, MTM1, SLC26A3, LOC284244, PRIM1, SOX18, TRIM13, ADAMTS8, EHMT2, SIGLEC6, MAPK8, DOP1B, SLC6A11, MCF2L-AS1, ST8SIA5, MED16, PLIN2, PRIM2, FN3K, RPS2P45, NFIL3, RPL38, HEXIM1, H4C7, TRMT9B,
BCL3, FBXW11, OR7C1, ACRV1, ALX3, PDIA4, CEACAM4, ZNF493, ADAM5, AQP4, GLP1R, MRPL18, TP53AIP1, EMILIN2, PRMT2IP, TAF7L, CHAT, TIMM8A, CCR5, ATP1B2, TTC9, THBS4, P2RY4, INTS12, C19orf73,
LOC100129648, HYOU1, WNT8B, HRH2, TRIP11, GRM2, CYP2D6, GALR2, MYL10, KCNE2, DNAJB14, TBC1D30, CEBPG, AIF1, NR2C2, ZNF460, TNNI3K, ITPK1, CYP27A1, NCAPH2, CRIM1, CCDC40, FRMD4A, MTNR1A, LRRC19,
LIMA1, FPGT, TBX6, TLE1, ACSL4, DOC2A, DLK2, RBM26, TNNT2, ZNF551, TFR2, SHH, EPB41L4A-DT, B4GALNT1, PRM1, DCAKD, FTO, ATG14, LOC389906, EIF5B, RBMY2FP, DAPP1, PRKCE, SSX5, CHD2

Down-regulated or lower (300):
ABCA3, ABHD6, ACADL, ADARB2, ADCY8, AEN, ALLC, ANXA13, ANXA2P3, AP1M2, APOL2, ARIH2, ARSB, ASMT, ATG2B, ATP13A3, ATP5PB, ATP6V0C, B4GALT4, BECN1, BMP1, BORCS6, BORCS8, BTF3, C13ORF41,
C5orf22, CA5B, CALM1, CAPN11, CASP7, CCDC134, CCDC51, CCNL1, CCRL2, CD8B, CDK10, CEACAM3, CELSR2, CHRNB3, CHRNE, CMKLR2, CNTNAP1, COG2, COL8A1, COLEC10, COLGALT1, CPLANE1, CRH, CSDC2, DDB2,
DDI2, DDR1, DDX19A, DGKA, DHX16, DHX30, DISC1, DNAJB12, DNAJC8, DRAP1, DRG2, E2F5, EBAG9, EEF1A1, EEF1AKMT2, EIF2AK1, ELP4, ENTPD2, ENTPD7, EOLA2, EPB41L1, ERGIC3, EXOG, EXTL3, FAM66D,
FASLG, FAT4, FBXL8, FETUB, FGF3, FOCAD, FOLH1, FOSL1, FOXO3, FUT5, GAB1, GALNT10, GCFC2, GFOD2, GJA9, GLS2, GLT8D2, GMEB1, GP5, GPATCH2L, GPATCH4, GPR37L1, GPRIN2, GRIK5, GRM5,
HAND2, HERC4, HIVEP2, HOXB3, HRH1, HTR6, IFI35, IGHV5-78, IKBKB, IL1RAP, ILK, ITGAE, IVD, JADE2, KAT6A, KCNC4, KCNJ6, KCNK7, KCTD20, KLHL20, KLK5, KRT23, L1CAM, LGALS3BP, LIF,
LINC00312, LINC01565, LOC100507619, LOC646934, LRCH3, LRP1, LRP2BP, LYPLA2, MAGEA8, MAP3K6, MAP6D1, MAPK13, MAPKAPK3, MBD5, MEAK7, MGAT3, MGAT4C, MLANA, MMS19, MON1B, MSRB1, MTHFR, MUS81, MUTYH, MVP,
NAA80, NADSYN1, NAGLU, NAT8B, NCR2, NFX1, NIN, NLGN1, NME3, NMRK2, NOCT, NPPC, NRDC, NRF1, NUCLEOLIN, NUDT18, NUDT7, OGFOD2, OR7C2, OSBPL10, OTUD7B, OXCT2, P4HA1, PACS2, PAX5,
PBRM1, PCBD1, PCBP3, PCDHB13, PCDHGB5, PCGF2, PCSK7, PDIA2, PDZD7, PGM5, PHLDA2, PIDD1, PIGC, PKP2, PLD1, POFUT2, POLG, POLR1HASP, POU3F2, PPIA, PRDM16, PREP, PRPSAP2, PSMD9, PTPN1,
PTPRM, PTPRS, QPCTL, RAG2, RBM5, REEP5, RIMS3, RLF, RPIA, RPL23A, RPL23AP53, RPL30, RPL32, RPL37, RPL41, RPL6, RPL7, RPL7A, RPLP0, RPN1, RPS10, RPS18, RPS19, RPS24, RPS29,
RPS6, RPS6KC1, RRH, RTEL1, RUVBL1, SBSPON, SCAMP4, SEMA3B, SEMA7A, SENP2, SH2B1, SH3TC2, SLC22A2, SLC48A1, SLC49A3, SLC6A5, SLC8B1, SMG5, SMPD3, SNRPA1, SNTB2, SNU13, SOX3, SOX30, SPDL1,
SPOCK2, ST3GAL2, STMN1, STUB1, SVIL, SYDE1, SYT13, TAPBP, TBC1D10B, TBL2, TCL1B, TEX10, TM7SF3, TM9SF4, TMEM115, TMEM39A, TMEM50A, TMLHE, TMSB10, TNFSF8, TPI1, TPRA1, TPT1, TRMO, TRMT2A,
TRMT2B, TRMT61A, TUSC2, TXNRD2, UBAP2, UBE2G1, UBE3B, UBR4, VCL, VCP, WDR4, XYLB, ZCCHC4, ZHX3, ZMAT4, ZMIZ2, ZMYND11, ZNF235, ZNF276, ZNF35, ZNF41, ZNF442, ZNF510, ZNF536, ZNF639

Gene set: OR5W2 knockdown 96h HEPG2
